Set: CPC003 HA1E 24H-penfluridol-10.0
Species: Homo sapiens
Database: Enrichr library LINCS L1000 Chem Pert
Set type: genes differentially expressed after treatment with a drug or compound
Resource: https://clue.io/

Up-regulated or higher (134):
- BSPRY (B-box and SPRY domain containing)
- LDLRAP1 (low density lipoprotein receptor adaptor protein 1)
- CAPRIN1 (cell cycle associated protein 1)
- KDM5B (lysine demethylase 5B)
- RTN3 (reticulon 3)
- LMO4 (LIM domain only 4)
- C5 (complement C5)
- EPHX2 (epoxide hydrolase 2)
- NR0B2 (nuclear receptor subfamily 0 group B member 2)
- CBX3 (chromobox 3)
- HUS1 (HUS1 checkpoint clamp component)
- RPAIN (RPA interacting protein)
- KCNMA1 (potassium calcium-activated channel subfamily M alpha 1)
- NPM3 (nucleophosmin/nucleoplasmin 3)
- H2BC8 (H2B clustered histone 8)
- ITGA7 (integrin subunit alpha 7)
- PTMA (prothymosin alpha)
- PTPN2 (protein tyrosine phosphatase non-receptor type 2)
- KLHL26 (kelch like family member 26)
- DICER1 (dicer 1, ribonuclease III)
- CHMP4A (charged multivesicular body protein 4A)
- ZNF33B (zinc finger protein 33B)
- SMC3 (structural maintenance of chromosomes 3)
- BEX4 (brain expressed X-linked 4)
- TGM2 (transglutaminase 2)
- CAST (calpastatin)
- LAMA2 (laminin subunit alpha 2)
- NRF1 (nuclear respiratory factor 1)
- NREP (neuronal regeneration related protein)
- NRG1 (neuregulin 1)
- ASPN (asporin)
- IPPK (inositol-pentakisphosphate 2-kinase)
- PSG3 (pregnancy specific beta-1-glycoprotein 3)
- TJAP1 (tight junction associated protein 1)
- CPD (carboxypeptidase D)
- IER3 (immediate early response 3)
- FAM234B (family with sequence similarity 234 member B)
- PID1 (phosphotyrosine interaction domain containing 1)
- MTF2 (metal response element binding transcription factor 2)
- TAPBPL (TAP binding protein like)
- APAF1 (apoptotic peptidase activating factor 1)
- BMP3 (bone morphogenetic protein 3)
- LPAL2 (lipoprotein(a) like 2 (pseudogene))
- ALDH3A2 (aldehyde dehydrogenase 3 family member A2)
- CLCNKB (chloride voltage-gated channel Kb)
- ZNF329 (zinc finger protein 329)
- PCSK2 (proprotein convertase subtilisin/kexin type 2)
- DUSP11 (dual specificity phosphatase 11)
- LILRB3 (leukocyte immunoglobulin like receptor B3)
- NR4A2 (nuclear receptor subfamily 4 group A member 2)
- IL15 (interleukin 15)
- NMT1 (N-myristoyltransferase 1)
- FOXC2 (forkhead box C2)
- AOX1 (aldehyde oxidase 1)
- WASHC3 (WASH complex subunit 3)
- MELK (maternal embryonic leucine zipper kinase)
- KAT8 (lysine acetyltransferase 8)
- PTK2B (protein tyrosine kinase 2 beta)
- IGHM (immunoglobulin heavy constant mu)
- PATJ (PATJ crumbs cell polarity complex component)
- TGFBR2 (transforming growth factor beta receptor 2)
- HUNK (hormonally up-regulated Neu-associated kinase)
- NPAS2 (neuronal PAS domain protein 2)
- CDH3 (cadherin 3)
- GAL (galanin and GMAP prepropeptide)
- IL6ST (interleukin 6 cytokine family signal transducer)
- UBE2C (ubiquitin conjugating enzyme E2 C)
- TNK2 (tyrosine kinase non receptor 2)
- LRFN4 (leucine rich repeat and fibronectin type III domain containing 4)
- TBC1D1 (TBC1 domain family member 1)
- ABCA1 (ATP binding cassette subfamily A member 1)
- CCDC144A (coiled-coil domain containing 144A)
- DYRK2 (dual specificity tyrosine phosphorylation regulated kinase 2)
- CRBN (cereblon)
- ACTL7A (actin like 7A)
- TM9SF1 (transmembrane 9 superfamily member 1)
- GAPDH (glyceraldehyde-3-phosphate dehydrogenase)
- HDAC6 (histone deacetylase 6)
- PAX4 (paired box 4)
- MOG (myelin oligodendrocyte glycoprotein)
- TAX1BP1 (Tax1 binding protein 1)
- TAF6 (TATA-box binding protein associated factor 6)
- TM2D3 (TM2 domain containing 3)
- NPM1 (nucleophosmin 1)
- IL16 (interleukin 16)
- ADGRG1 (adhesion G protein-coupled receptor G1)
- IMPG1 (interphotoreceptor matrix proteoglycan 1)
- PLCE1 (phospholipase C epsilon 1)
- CCL25 (C-C motif chemokine ligand 25)
- ARHGEF12 (Rho guanine nucleotide exchange factor 12)
- APEH (acylaminoacyl-peptide hydrolase)
- NPTN (neuroplastin)
- ANK1 (ankyrin 1)
- DNASE1L2 (deoxyribonuclease 1 like 2)
- KLHL27 (kelch like family member 27)
- TCP10L (t-complex 10 like)
- IL12A (interleukin 12A)
- GPATCH8 (G-patch domain containing 8)
- KRT4 (keratin 4)
- KIAA0894
- KDM4A (lysine demethylase 4A)
- TRAPPC10 (trafficking protein particle complex subunit 10)
- HSP90B1 (heat shock protein 90 beta family member 1)
- HSPH1 (heat shock protein family H (Hsp110) member 1)
- TIMP3 (TIMP metallopeptidase inhibitor 3)
- P2RY13 (purinergic receptor P2Y13)
- MAB21L1 (mab-21 like 1)
- MAPRE3 (microtubule associated protein RP/EB family member 3)
- ITPK1 (inositol-tetrakisphosphate 1-kinase)
- GYS1 (glycogen synthase 1)
- ALG8 (ALG8 alpha-1,3-glucosyltransferase)
- NR0B1 (nuclear receptor subfamily 0 group B member 1)
- NAP1L1 (nucleosome assembly protein 1 like 1)
- WDR7 (WD repeat domain 7)
- DNMT1 (DNA methyltransferase 1)
- NR3C1 (nuclear receptor subfamily 3 group C member 1)
- ALG12 (ALG12 alpha-1,6-mannosyltransferase)
- LMX1B (LIM homeobox transcription factor 1 beta)
- NRIP3 (nuclear receptor interacting protein 3)
- MLEC (malectin)
- SULT1E1 (sulfotransferase family 1E member 1)
- AP2S1 (adaptor related protein complex 2 subunit sigma 1)
- PRPF18 (pre-mRNA processing factor 18)
- SYNRG (synergin gamma)
- PIP4K2A (phosphatidylinositol-5-phosphate 4-kinase type 2 alpha)
- HTR5A (5-hydroxytryptamine receptor 5A)
- CMAS (cytidine monophosphate N-acetylneuraminic acid synthetase)
- PSMD10 (proteasome 26S subunit, non-ATPase 10)
- UBR7 (ubiquitin protein ligase E3 component n-recognin 7)
- ITGA2B (integrin subunit alpha 2b)
- IDS (iduronate 2-sulfatase)
- APOOL (apolipoprotein O like)
- TBX10 (T-box transcription factor 10)
- BDH2 (3-hydroxybutyrate dehydrogenase 2)

Down-regulated or lower (139):
CYB5R4 HCG4 CYP1A1 DKC1 CSNK1G1 ADSS2 DFFB CRYAB PPIG YKT6 COPZ2 ATP7A ELAC2 DPYD CHRNA4 CALR CADM4 DNAH3 CACNB1 CCZ1 C14orf93 ASB1 ATP6V0A2 RNMT DOT1L
POP4 H4C4 ETHE1 AP1M2 SPDEF CGREF1 HTRA2 CLTCL1 CCNF ESRRA ACOX3 EEF1D SLC2A6 CETN2 BABAM2 ATP4A BTC APPBP2 ELOC EEA1 PUM2 FERMT2 CTNNA1 COPE DEPDC5
DENR HROB PRKCQ PRKAR1B ATF7IP ADO CLDN18 KCTD5 CHL1 CALM3 EPCAM CCDC59 CDH2 CDKN2D KIFBP FH MAP2K3 BCLAF1 PRKACA E2F4 ESS2 DDX3X CSH1 GAB2 AP4E1
MAPKAPK2 HNRNPL HMGCS1 ADCY2 COX5A CPS1 COL1A1 NOP14-AS1 EIF2D FBXW4P1 CASP2 AKT1 DYRK1B CAPRIN2 DLK2 AICDA ADGRF5 ACOT13 CD86 CLMN GFI1B EHMT1 ATP6V1D NUS1P3 C11orf71
CHPF2 ANGEL2 GMIP CDC25A FLAD1 FLOT1 CXCR3 CCL18 TCERG1 ACSBG1 LYRM1 EVA1B PRCP CPNE6 OXCT1 FXR1 NUP133 GGA1 STAT5B NIBAN1 ARHGEF2 COL19A1 EMC9 IDH3G NFATC4
HEBP1 PLEKHJ1 DNAJC22 CYP17A1 PTGS1 ARFIP2 CNTNAP1 TP53BP1 CEP135 RECK MTFR1 FZD1 DHRS2 CREM
